Organism: Homo sapiens
Source: Enrichr library Gene Perturbations from GEO
Set type: genes differentially expressed after knockdown, knockout, mutation or overexpression of the named gene
Resource: http://www.ncbi.nlm.nih.gov/geo/

Up-regulated or higher (159):
NCAPD2, DEPTOR, GPN1, HSPA1A, MRPS2, HAUS4, AHCY, PA2G4, PFAS, ANTKMT, NME4, PRR15L, EIF5A, CEBPA, ASS1, TSN, CIZ1, MKNK2, GPX2, LRRC61, MXI1, SETP4, EIF4B, SCAP, SLC25A15,
MTA1, SAC3D1, TRAP1, ATF5, PELP1, SPHK1, IGFBP4, GSTM2, MRPL12, RPL36, TMEM214, THAP4, PLTP, HMBS, ST6GALNAC4, CBX4, LYRM4, VSNL1, HSPBP1, SLC39A4, NSMF, EPS8L3, SNRNP40, LONP1, EIF2S3,
SULT2B1, LGALS4, TYRO3, CRIPTO3, BTBD2, USP14, TRAPPC12, APEH, TPST2, PAAF1, CTDNEP1, VARS1, MRPL4, HMOX1, VSX1, FAH, TBL3, TGFBR2, APRT, CAD, ODF2, GID4, EIPR1, HMGA1, SNHG32,
SHMT2, H4C3, MYG1, MLST8, MT1E, ECM2, H4C11, CBLC, TKT, APOA2, SEH1L, LCN2, PKN1, CDKN3, SUPT3H, SDF2L1, GTF3C2, ACTG2, TP53, IMPA2, COQ4, UBE2O, DBNDD1, GSTM4, H1-10,
SRM, SLC5A6, NOP53, AGBL5, SCT, HPCAL1, NAT10, BIN1, ENTREP3, MAP1S, KRT75, CARM1, TAF10, MID1IP1, RNASEH1, HSPA1B, NRBP1, RABEPK, SH3BGR, RUVBL1, BOP1, THOC6, EIF2B4, DSPP, FAM216A,
SLC25A6, PTTG1, IMPDH2, NPM3, RPS4XP6, WNT5B, MACROD1, HSPA6, PABPC4, DUS1L, ACP1, VGLL1, STEAP1, SIGMAR1, SDC1, TMEM223, RPP25, SF3B3, FGFBP1, ATRAID, METTL25B, PPM1G, ERCC2, PGC, QARS,
DKFZP564C152, PTK7, GSTM1, TNFSF12-TNFSF13, CDC20, AHDC1, LOC254896, HDHD5, RGS16

Down-regulated or lower (441):
YPEL5, ZNF12, DDX60, ZNF222, MEST, SLC35A3, TAX1BP1, PSMA2, DPYSL3, BIRC3, NEK7, TENM3, RAB11A, DEPDC1, RECQL, IFI44, HERC2P9, KLK14, PTPRK, RNF170, BLZF1, TGFBR3, PLSCR1, HMGN5, RBL1,
E2F8, TUBA1A, KMT5B, TNFAIP8, ANXA1, RFX5, FKTN, TSPAN1, PIGK, TFF1, SYNE3, LAMP2, RASA2, TRIM36, NET1, NCAPG, SNRNP27, SERINC1, SOAT1, TMEM135, IL6ST, THAP10, ATG4A, DUSP1, PSG4,
AZI2, MITF, ZNF211, OPTN, DNAJB14, HOXC6, DSE, SMC2, SACS, OAS1, MCTP1, CHI3L1, KRR1, IFIT3, TMX1, CST7, CCDC90B, SECISBP2L, FKBP1B, CCDC186, GALNT4, MAP4K3, PYCARD, CTSK, MAN2A1,
LOC100506935, ZFY, KIF23, GASK1B, ZMYM1, NEU1, CLN5, TBC1D15, EPHA4, MXD1, SLCO1B3, FOXO3, CD151, FAM169A, NKTR, XIST, CDC40, GALC, ENTPD4, SH3BGRL, CCNT2, MAP3K4, ITPKC, MFSD6, CCL20,
INHBA, CRYBG3, GFPT2, EIF2AK3, FMR1, PRRG1, LGALS3BP, TRIM22, GOLGA8B, BTBD1, STK17A, BTG1, SLC2A14, EPS8, MSMB, CASP8AP2, RSRP1, CCR7, ERAP2, ZNF430, SETMAR, STAT1, PARP12, OAS3, TRIB1,
EHHADH, TDRD7, UGCG, HCP5, GMCL1, HLA-C, PLP1, TRMT13, IFNGR1, CPOX, LYST, PSG6, NECTIN3, TRANK1, NUAK2, COMMD3, PANK2, PCNX4, ITPRID2, GBP1, RNF146, KRT33A, CCL3, IFI6, FPGT,
GEM, ABL2, AMIGO2, FOS, CLK1, APOL1, AKR1C3, ABAT, ADCY7, ZNF136, IL1R2, SPRR3, SYNPO, ZC3HAV1, PLAAT4, PTGER4, OLR1, WDR44, LINC00597, PANX1, PLA2G4A, CITED2, BIRC2, REV3L, CXCL5,
CEP350, SAMD9, YOD1, MAP4K5, ITGB6, BBX, NR1D2, C2CD5, PSG11, H2BC4, KRT23, GZMB, NRIP1, CEMIP, NRP1, GPR183, RCBTB2, AGR2, ATF3, GRAMD4, EZR, PIK3CA, KATNBL1, SLC26A2, TMOD3,
NFE2L3, CADM1, RASGRP3, FEM1C, ARHGAP29, CD24, SPAST, SPAG9, ZNF195, KRT34, RB1, BPGM, SLC2A3, DSN1, SAMD4A, CSGALNACT2, KRT81, PNISR, COL17A1, PMAIP1, CASP7, GRAMD2B, IDH3A, LINC00342, B4GALT5,
PSMB9, RMI1, LAMC2, FBXO2, UBE4A, FRK, VPS4B, LAMA3, FBXO5, ARL14, SLC35F5, IFIT1, IFI27, CDA, IFIT5, PLAUR, CYB5R1, PLCB4, FBXL4, TOGARAM1, ETAA1, CXADR, ABHD2, CEACAM6, FGD6,
FES, TTC33, KLF6, TSPYL4, FBXO3, OASL, MFSD1, SS18L1, KBTBD2, HDAC9, NCF2, RESF1, RRAS, PEX1, CXCL11, HLA-B, SLC35A5, MANEA, RP2, MCM9, PELI1, TTK, NEMF, MYBL1, MAFF,
UFL1, DPY19L4, MAN1A1, MAP1B, HSPB8, IL15, PLA2G4C, OGT, EOGT, CCDC91, TM4SF1, SERPIND1, CTSV, ATP10D, SHFL, ISG15, AGL, ULBP2, KLF10, TLR4, TAB2, RAB8B, COL4A5, SP110, SMPDL3A,
HLA-DMA, FAM13B, TSPAN8, SERPINE1, ZNF180, SP100, DPYD, IFI35, STK17B, TRAM1, FILIP1L, CXCL3, CXCL8, F2RL1, STX7, PTPRM, MX2, TNFAIP3, WASF1, CHEK2, SLK, ITGAV, RABL2A, RANBP6, MAGED1,
H1-2, CXCL1, USP15, IER3, USP18, MMP10, RSAD2, USP12, CLK4, KAT2B, BTN3A2, CHM, SHOC2, RASGRP1, MALT1, CXCL2, OAS2, DMXL1, MET, IL6R, SLC38A1, ERI2, SPRR1B, TIPARP, LGMN,
ZNF107, N4BP2L2, KCTD3, UBD, WASHC4, ZNF148, ASNSD1, GABARAPL1, HECA, ATG2B, IGF1R, FSCN1, ZNF83, FNBP1L, AHR, CDK17, SAMHD1, CYP3A5, OLFML3, KIZ, HPGD, B2M, EFCAB14, FKBP11, NR3C1,
MUC13, PTK2, PIKFYVE, DUSP10, ISG20, LOC100294341, SLC31A2, RPS6KC1, RIGI, SIRT1, LBH, PSG5, CENPQ, MAP3K1, TAP1, ME1, LNPEP, CDHR5, IFIT2, CRIM1, ESF1, H2AC6, FRYL, SYTL2, MMD,
TGFBI, ZNF302, BMI1, TRAPPC8, MYO6, AP5M1, ANKRD36B, CD83, JAK2, PLXNA2, RGPD5, ETFDH, TENT5A, HLA-F, PRPF39, CCL4, BST2, CXCL10, FOXO1, IFI16, ZBTB43, SERPINI1, HAUS6, SP140L, RPL36AL,
PSG2, NEAT1, MFN1, CCL5, PHIP, SPRR1A, TFAM, ZNF512B, SCEL, PERP, IFIH1, NT5E, ITGB8, RAB11FIP1, IFI44L, MED23

Gene list: NET1 knock-down (63 shRNA, with lysophosphatidic acid agent treatment human GSE26309 sample 1247
Study: GSE26309
